Gene list: Dimethyl fumarate_C-33 A
Species: Homo sapiens
Database: Harmonizome dataset Tahoe Therapeutics Tahoe 100M Perturbation Atlas
Description: Dimethyl fumarate perturbation in C-33 A cell line (Tahoe Therapeutics)
Set type: drug perturbation
Association: gene-drug perturbation associations by differential expression of gene following drug perturbation
Measurement: gene expression by RNA-seq

Increased expression (100):
TENM3, ERBB4, TOX, RAD51B, SLIT2, GBE1, GAPDH, ZNF608, HSP90AA1, STAT1, ARB2A, EFNA5, TTC28, APBB2, NEBL, ACTG1, NR5A2, EEF2, EGR1, LOC112694756, SMYD3, AUTS2, VCL, PRRC2A, ADGRG6,
GRID2, GNPDA1, AGAP1, DST, RPL3, RPL11, SRRM2, VMP1, MCL1, RAP1B, NR4A3, PABPC1, FOXO3, HILPDA, HSPA8, HELZ2, RERE, HNRNPA1, CDH18, PDE4D, RPS4X, CASK, TBC1D32, MLIP, EXOC6B,
EIF4A1, LENG8, VEGFC, HHIP, MIMS1, KMT2D, SOX5, PFKFB3, HSP90AB1, CABIN1, FMNL2, ATRN, EIF2AK2, TAS2R14, DIDO1, RAPGEF2, ZFP36L1, APBA2, ZNFX1, EEF1G, RPL13A, VIM, WLS, TMEM259, LDHA,
EIF4B, MYL12B, PTPN14, LRBA, UBR4, APLP2, ZCCHC7, MAGEA4, SYAP1, PGAP1, TANC2, CAMKMT, ARID2, SET, SRF, SLC6A6, NPAS3, FLNA, ALMS1, DENND1A, RPLP0, VPS13B, SLF1, LDLRAD3, PTCH1

Decreased expression (100):
CTNNA2, NCOR1, HNRNPU, UBR5, KMT2E, LUC7L3, PRKDC, P4HA1, MKI67, PTMA, MATR3, NPM1, XPO1, NFAT5, PPP2R5E, TAF15, SCD, CELF2, SMG1, SETD5, NT5C2, BMPR2, ELF2, HSP90B1, SMARCC1,
NAMPT, TRIO, FBXO11, EIF4G3, ACACA, CADM2, ERO1A, FNBP1L, ARID4B, NIPBL, RPL7, SPAG9, PNISR, TOP2B, PPP1CB, DYRK1A, ZMYND8, RAB10, PPP1R12A, NR6A1, RAB6A, MAP3K2, HSPA5, PPP6R3, EIF4G2,
RPS3, SRPK2, ZNF292, SEPTIN7, GLG1, ZDHHC20, RNF145, HACE1, INTS10, BRWD1, KMT2A, RPL38, WASF2, SEC63, TAF1D, KDM3A, CANX, NOP58, DGKH, RPL31, NUP58, RPS12, MAP4K5, SNX3, RTN3,
RNF115, ATAD2, NASP, SSR1, INSIG2, PAPOLA, MAP4, RPLP1, UBA2, ANKHD1, PDIA3, SOX4, PTPN12, ASH1L, RICTOR, PDS5B, U2SURP, QKI, RPS29, FAM162A, MACF1, UBE2G1, CDC27, YWHAZ, CERT1
